Organism: Homo sapiens
Source: CM4AI KOLF21J CRISPRi Gene Perturbation Atlas, Harmonizome

Up-regulated genes (219):
ABCC6, AMIGO1, ANKRD55, APOBEC3G, ARHGAP12, ARL14EPL, ASCL1, ASIC3, ATG2A, B4GALNT1, BCKDHB, BHLHA15, BHLHE41, BMP3, BMPR1B, C11orf91, C16orf78, C1orf87, C1QTNF9, C1QTNF9B, C2CD4B, C6orf58, C8orf82, CARD9, CASP4,
CCDC154, CCDC83, CCL27, CCL5, CD300LG, CD8B, CDH13, CDH17, CDH5, CDSN, CELF6, CHIT1, CIB4, CLEC7A, CRYAA, CSAG3, CSNK2A2, CYS1, DDX47, DMP1, DNAAF6, DOK7, DUSP29, EBI3, EDN1,
EEF1AKMT2, EPB42, ERAP2, FAIM2, FARSA, FGF4, FOXD1, FOXS1, GALP, GARIN1A, GCM1, GCSAM, GCSAML, GDF7, GGTLC3, GK5, GLUD2, GOLGA6L4, GPR183, GPR52, GPR62, GPR83, GREM1, H3C13, HES2,
HIBADH, HKDC1, HPGD, HPGDS, HRAS, IGF1R, IL12B, IL1R1, ISL1, ISLR, ITGAD, KCNA6, KCNN2, KLHL20, LCN8, LCNL1, LDB1, LHX2, LMX1A, LRRC31, LRRC32, LRRC46, LTB4R2, LY6G6C, LY6H,
LYVE1, MAP3K7CL, MAS1, MBLAC1, MBOAT4, MCC, MEPE, MGMT, MID2, MINAR2, MLN, MMP1, MPZ, MS4A13, MTNR1B, MUC22, MXI1, MYH8, MYO16, NGFR, NKX2-6, NOTCH1, NPAP1, NPIPA9, NPPA,
NPPB, NT5DC4, NXPE4, OAS1, OCM, OR13G1, OR1L8, OR9Q1, OSR1, OVCH1, PCDHA3, PCDHB1, PCDHB11, PCDHGA11, PCDHGB1, PCDHGB3, PCK1, PEAK3, PHF24, PKD1L1, PKP1, PLAAT4, PLCZ1, PODN, PON1,
POU3F3, PRDM9, PROC, PRODH2, PRR18, PVALEF, RAB11FIP2, RAB41, RAB7B, RAMP3, RBM8A, RGL4, RGS9BP, RHAG, RNF40, ROBO4, RSAD2, SAA1, SCNN1G, SCRT2, SFTPB, SFXN3, SH3TC1, SLC22A10, SLC25A31,
SLC28A2, SLC35E1, SLC39A4, SLC6A4, SLC9A2, SMPD1, SNTN, SPAAR, STYXL2, SVOPL, SYNE1, SYNGR4, TAGLN2, TBC1D3B, TBX10, TCERG1L, TEX35, TMEM151A, TMEM273, TNFRSF13B, TOMM20L, TPTE, TRIM10, TRIM74, TRMT11,
TRPM2, TRPV6, TTC36, UNC45B, UNC5B, VAMP7, VGLL2, VSIG10L2, VWA3B, WEE2, WNT3A, ZBED5, ZBTB49, ZC3H11B, ZNF217, ZNF467, ZNF471, ZNF703, ZNF732

Silenced gene: GPR37
